Norethindrone-0.08 mg/kg in Corn Oil-Rat-Liver-1d
Rattus norvegicus, Enrichr library DrugMatrix

Set type: genes differentially expressed in rat or human cells and tissues after a compound
Resource: https://ntp.niehs.nih.gov/drugmatrix/

Up-regulated or higher (302):
Nqo1, Zfand6, Ddx24, Spon2, Nrep, Nob1, Itih3, Psma6, Commd8, Fyttd1, Icam1, Ang, Cp, LOC679725, Tcp1, Clpx, Mcee, Vrk3, Pnp, Pon2, Urah, Erlin1, Ugp2, Klkb1, Spp2,
Serpina3n, Mtarc2, Retreg1, Pgcka1, Mgst1, Cdc42, Hsd3b7, Ndfip1, Mgmt, St3gal6, Lrpprc, Nme3, Nupr1, Rab6a, Ugdh, Ap2m1, Bex3, Ugt2b15, Hdip1, Bri3, Atp5f1c, Apoc1, Tceal9, Osgin1, Pigr,
Il1rap, Pccb, Stradb, Hadh, Pacc1, Eif2s1, Otc, Ftcd, Kynu, Atp5pb, Slc37a4, Atp5mc3, C3, Tram1, Cpq, Fbxw5, Kcna2, Rida, Gbe1, Hao2, Dhtkd1, Adh1c, Nit2, Rps20, Papolb,
Mrpl42, Mrpl41, Stap2, Cdv3l1, Apoa1, Insig2, Prdx4, Havcr1, Cops2, Sult1b1, Cbfb, Serpina10, Uqcrc2, Eif3h, Adhfe1, B3GNT1, Bzw1, Nedd4, Ivns1abp, Nudt7, Anapc2, Ndufb11, Pfdn1, Fahd2a, Cxcl1,
Decr1, Gc, Mrpl53, Acat1, Ccng1, Cr1l, Mrpl18, Rbbp7, Sdf4, Pgrmc1, Fetub, Vegfa, Timm13, Fmo5, C13h1orf115, Tacr1, Slc16a1, Acadm, Trap1, Dram2, Acsl4, Pgap6, Vps33b, Jtb, Mrps23,
Nnt, Agxt2, Rbm25l1, Washc3, Itih4, Slc3a2, Tgoln2, Ywhah, Snx5, Bud31, Vmp1, Katnbl1, Ubr7, Ddx6, Mpnd, Asic3, Selenoh, Rpl32, Gstt3, Adora1, Zfp36l1, Plpp3, Ube2b, Mbl1, Spcs3,
Wbp1l, Mrps5, Glyatl2, RGD1565889, Bcap31, Eci3, Ilk, Vps25, Ghdc, Hrg, Apcs, Asgr1, Shfl, Trnt1, Cpt1a, Urod, Cars1, Perp, Rps6, Net1, Cyp17a1, Ndufb7, Hnrnpm, Slc4a4, Mrpl28,
Mat1a, Tmem176a, Rnf130, Osbpl9, Stt3b, Gne, Sod1, Serpina7, Mrfap1, Hsbp1, Tm9sf2, Cyp2c11, Avpr1a, Tsen34, Mat2b, Cyp3a18, Enpp2, Aadac, Akr7a3, Vtn, Sec11c, Park7, Vdac3, Gars1, Timm8a1,
Fth1, C5h1orf50, RGD1561181, Mrpl11, Tmt1a, Orm1, Eef1b2, Serpina3c, Plekhb1, Babam2, Slc7a12, Stmn1, Alb, Lamp2, Cdo1, Ndufb5, Cnppd1, Sec11a, Rsl1d1, Churc1, Emc3, Nme2, Selenof, Pah, Dnajb9,
Hacl1, Lrba, Cd302, Uqcrh, Slc25a30, Gnpnat1, Sdc2, Pfkfb1, Cept1, HSD3B, Lman1, Hnrnpk, Mobp, Mrps33, Cpne3, Cdc50a, Gtf2h5, Atp5mf, C1qc, C1galt1c1, Sdcbp, Rps8, Atp5f1a, Bola1, Ephx1,
Hmgn1, Rpsa, Shmt2, Rnase4, Eif2s2, Hspa8, Pbld1, Cela1, Atp6ap2, Chmp5, Herpud1, Ifngr1, Egfr, Ces1c, Txn1, Hsd17b2, G0s2, Lmbrd1, Iars1, Pon1, Nsa2, Rab29, Gspt1, Copb2, Myd88,
Tln2, Adtrp, Txnip, Rai14, Sparc, Cpb2, Cox7b, Fabp7, Stat3, Aif1, Rbm39, As3mt, Tbca, Rpl23, Ndufa5, Cox7a2l, Rps19, Uox, Jade1, Rbm8a, Rarres2, Ctsl, Nop53, Slc25a33, Fbp1,
Calm2, Selenop

Down-regulated or lower (298):
Sc5d, Msrb1, Hhex, Ca3, Bckdhb, Serpind1, Tgm2, Srsf5, Sdf2l1, Nme1, Glod5, Psmg1, Tmem205, Cops9, Cavin3, Grpel1, Gclc, Asgr2, Nr1h3, Proc, Trpm7, Hmgcr, Nsdhl, Stat2, Cd74,
Psmc2, Lhpp, Sephs2, Mlycd, C4bpb, Rad23b, Prph, Swi5, Ehhadh, Nfe2l2, C1qb, Srd5a1, Dcxr, Cdh17, Pemt, Mvd, Creld2, Pgls, Gsta2, Atp5mc1, Zfp354a, Isca2, Ces1e, Dusp2, Tars1,
Pttg1ip, Lss, Erp29, Idi1, Akr1a1, Lrp1, Plaat3, Wfdc2, Anpep, Cyp51, Wbp2, Apoa2, Smad5, Ebp, LOC100910973, Atp5mc2, Inhbe, Ppm1b, C17h6orf62-ps1, Id2, Cbs, Hmga2, Slc27a2, Acss2, Tmed9,
Rpl12, Uso1, Slc25a20, Ppa1, Cyb5a, Pgk1, Ssr3, Hacd2, Cmbl, Acaa2, Adora3, Sert1, Slco2b1, Cisd3, Ddc, RGD1565157, CES5, Timm10, Csrp1, Mapk6, Prodh2, Cyp3a23-3a1, Larp7, Notch2, Psmc4,
Fdft1, Prdx1, LOC100125365, Gamt, Gstm1, Hp, Sult1e1, Haao, Larp4b, Akr1d1, Mpst, Tsc22d1, Dgat2, Sqor, Upb1, Psmb4, Acta2, Pdia3, Cyp2c6, Slc22a18, Mdh2, Tmem97, LOC302085, Fah, Bsg,
Psmb7, Ppp1r3c, Rpl10, Atp6v1c1, Rdh11, C9, Pts, Tyrobp, Msmo1, Rbp1, Sult2a1, Stbd1, Cyp7a1, Hmgcs1, Ssx2ip, Pmvk, Mgat3, Acp2, Hpn, Smpd1, P4hb, Secisbp2l, Pgam1, Snw1, Tnf,
Mvk, Grhpr, Maob, Pdia4, Stard10, UGT1A6, Slc38a3, Sod2, Hand1, Agpat2, Rbis, Pxmp4, Echs1, Baat, Gck, Ahcy, Pklr, Apoe, Manf, Psmd11, Abhd14b, Lamtor1, Mif, Pabir1, Cxcl12,
Nr0b2, Cdh1, Gnmt, Fads1, Selenow, Sar1b, Lamp1, Masp2, Srsf11, Nipsnap1, Tpt1, Znrf1, Tmed7, Pxmp2, Eef2, Ephx2, Comt, Mpc1, Canx, Cycs, LOC120101643, Me1, Cebpa, Phb2, Sigmar1,
Slc40a1, Mgat4b, Rps15, Cyp1a2, Cope, Insyn1, Acsl1, Glul, Tfrc, Khk, Fabp1, Slc25a25, Psmd3, Plg, Suclg1, Hsd17b6, Cth, Arf5, Serp1, Hal, Abcc6, Lage3, Psmb9, Manbal, Tst,
Ethe1, Bach1, Coa5, Aox1, Mmp2, Ppp4r3a, Lcat, Cops4, Myh9, Dnajc3, Mtor, Atp5f1d, Tubb4b, Pecr, Popdc2, Hspa5, Sub1, Rpl6, RT1-Da, Sumo3, Exosc4, Mrpl16, Tmem254, Ldha, Tat,
Aldh3a2, Fasn, Map2k5, Phlda3, Hprt1, Mag, Nlgn2, Tmbim6, C5l1, Pigl, Cox5a, Acsl3, Samm50, Psma1, Ier2, Acly, Isoc2b, Slc25a3, C4bpa, Cyp2a2, Psmd5, Psmd2, Stac3, Cideb, Rps3a,
Mtarc1, Abi1, Slc10a1, Slpi, G6pc1, Rexo2, Rpl29, Rab11a, Pnrc1, Tmem14c, Azgp1, Rpl39, Acads, RT1-DMb, Ndufb8, Acy1, Septin9, Macrod1, Cfi, Pck1, Ldhal1, Tsku, Etfb
